CPC019 HT29 6H-BRD-K49553303-10.0
Homo sapiens, Enrichr library LINCS L1000 Chem Pert

Set type: genes differentially expressed after treatment with a drug or compound
Resource: https://clue.io/

Up-regulated or higher (32):
CFAP45, AMZ2, CA14, CR2, AAK1, MELK, CACYBP, CA12, ABL1, CLPX, BUB1, AMT, DSG2, CPS1, PSMA7, CCDC144A, CCDC93, POLD4, MNAT1, ACTL8, BLOC1S1, GPR12, FUBP1, CASQ2, ETS2,
NAXD, DBP, PLS1, ATP9A, ARHGAP28, NOTCH1, HESX1

Down-regulated or lower (23):
ARSD ATP1B1 ATP5F1D BTD CDK16 DTX2 ECD EFCAB11 EIF1AX EPAS1 HMOX1 HUNK ITM2B KCNA3 KIF18B NR3C1 NRG1 NTRK2 OR10J1 PPP6R1 PTPRO TCP11L1 USP7
